# Resistin-Like A-Dependent Antimicrobial Protection GSE108718 1

Organism: Mus musculus
Source: Enrichr library RNAseq Automatic GEO Signatures Mouse
Set type: genes differentially expressed between conditions of a GEO RNA-seq study

Up-regulated or higher (250):
Igf1r Defb1 Zdbf2 Dapk1 Cd6 Ttc9 Serpina3e-ps Srrm4 Lmbrd2 Unc5d Gsdma Depp1 Espn Pou3f3 Clic5 1700109H08Rik Hsd11b1 Serpina3k Fcamr Gm16284 Fam3b Pla2g4e Sesn1 Myot Ehf
Psmd8 Amot Lpin3 Arrdc2 Mybpc1 Ttll7 Fam107a Fscn2 Usp13 Isg20 Ackr1 Kbtbd11 Golga4 C7 S100a9 Btg1 Ttn Serpina3m Cytip Lce6a Sgcg Igfn1 Zfc3h1 Atf3 Bcl2a1b
Errfi1 Rarres1 Bex1 Aldh1a1 Rnd1 Acsl6 Klhl34 Fyb2 Cep85l Atp1b4 Defb6 Phykpl Cystm1 Tpd52l1 Alas2 Tead1 Rasal2 Pgm3 Asb5 Serpina3c Ctla2a Rbfox3 Trp53inp1 Cyp2b23 Neb
Egr2 Nr2c2 Dgat2l6 Tnfaip6 Tcaf2 Stc2 Nebl Cap2 Dnajc27 Fos Cyp2e1 Cst6 Acsm3 Jmjd1c Sgpp2 Atp12a Wdr45 Gm13369 Herc3 Epgn Nfkbia Pof1b Rnf144a Lox Mapk1ip1
Cmklr2 Hspa1l Vgll2 Strn Mill1 Lipk Camk2b Xk Ccl17 Acot5 Teddm2 A4galt Ppp2r2d Prkg2 Prkca Islr2 Hif3a Acot6 Tnfsf15 Nktr Il1rap Cxcl16 CR974586.6 Gm10182 Cacng1
Tmem140 Cecr2 Il18r1 Rin2 Myom3 Hyal4 Cirsr Cftr Pdlim3 Gpnmb Slc27a5 Xirp2 Chd9 Plet1 Tmem182 DUSP13 Serpina3h Myo1h Pdk4 Insr Myh1 Zyg11a Cavin4 Clock Il11ra3
Abcc3 Pard3b Ccr7 Fmn1 GM9864 Stab2 Ccn1 4933411K16Rik Pigr Kcnma1 Ubr3 Hspb7 Rps12 Serpina3n Cdcp3 Ddi2 Cnga2 Gramd2b Gpr171 Pnmt Plpp1 Usp54 Gsdma3 Dnaja4 Ppp1r3c
Pacsin3 Syne3 Pak3 Epg5 Fhl1 Hsd17b7 Liph Jaml Asrgl1 Usp47 2310002L09Rik Sash1 Zc3h12c Appl2 Rgs1 Asb12 Pdpr Dusp26 Aldh3b3 BB114814 Tnni2 Alb Hmgcs2 Wdfy2 Nrap
Gm10273 Gm4045 Klhl41 Nlrp12 Serpina3i AW822252 Gm12537 Lce1h Slc25a32 Ces4a Serpinb6c Gsta3 Gyg1 Atp13a5 Jph1 Arfgap3 Sh3yl1 Krt6b CAAA01147332.1 Abhd12b Il11ra2 Il36b Sytl3 Aldh1a3 Pcdh20
Trim2 Fbxo40 Peds1 H3f5 Ccn2 Rpl36a-ps2 Myoz2 Myom1 Aspg Erc2 Acot1 Gpr55 Ccl27a Krt16 Sag Zfp462 Thsd7a Birc3 Serpina3d-ps Fosb Csrp3 Ccl20 Vldlr Map3k20 Pglyrp3

Down-regulated or lower (250):
Aadacl4fm1, Aadacl4fm4, AC109138.1, Acap3, Adamts19, Adamtsl1, Adgra2, Adrb1, Aff3, Ajuba, Ak4, Akr1c14, Akr1c18, Akr1c19, Akr1cl, Aldh1a2, Ampd2, Angptl1, Angptl2, Anpep, Aoc3, Asap3, Atf6b, Bcam, Bcorl1,
Bloc1s2-ps, C1rb, Cacna2d3, Camkv, Carns1, Ccdc102a, Ccnd2, Cd1d1, Cdc25b, Cdca7, Cdkl4, Cebpe, Celsr2, Chek1, Cilp, Ckb, Clip2, Cntn2, Cpne2, Crabp2, Csf1, Cspg4, Cygb, Cyp17a1, Cyp2g1,
D430019H16Rik, Dact3, Dcakd, Dchs1, Dctd, Dzip1, Edaradd, Efemp1, Egfl6, Egflam, Ephb3, Ephx1, Esyt1, F5, Faap100, Fbln1, Fbxl14, Fcrl1, Fmr1, Foxn1, Foxo6, Foxred2, Frzb, Fzd2, Gabra3,
Gadl1, Gapt, Gata3, Gdf10, Gfi1b, Gins2, Gkn3, Glis2, Gm10146, Gm10259, Gm15519, Gm15542, Gm15833, GM42742, Gm5460, Gm5578, Gnb1l, Gng8, Gpx2, Grem2, Gsg1l, Gstt1, Gtf3c5, H3c15, Hcn4,
Hic1, Hrh1, Hsd3b6, Icosl, Ifi27l2a, Ighm, Igsf8, Inpp5j, Irf4, Itga11, Jakmip2, Kcnj14, Kdm5c, Kdm6b, Kif19a, Kirrel2, Klf16, Large2, Lctl, Lfng, Lima1, Lingo1, Lpar5, Lrfn1, Lrp3,
Lrrc55, Luzp2, Lysmd2, Mamdc2, Man2b2, Mapk8ip1, Mcm2, Mcm3, Mcm4, Mcm5, Mcm6, Mgat3, Mgat5b, Mpz, Mrgprf, Mrps6, Mterf4, Mthfd1l, Mup14, Mup17, Mup7, Myo19, Naa60, Nab2, Ngfr,
Nherf1, Nid2, Nnat, Notch1, Notum, Nrarp, Ntn1, Ogn, P3h2, Pak4, Palm, Paqr5, Pcdhga8, Pcdhgc3, Pdgfa, Pdgfb, Pdxk, Per3, Phf19, Phyhipl, Pilrb1, Pilrb2, Plcg2, Plekha4, Plekhg3,
Plekhh3, Plxnb2, Plxnd1, Pm20d1, Pold1, Pou3f1, Ppp1r9b, Prag1, Prokr1, Prss12, Ptgir, Ptk7, Rangap1, Rap2b, Rarb, Rarg, Rcor2, Retnla, Rnf145, Rnf43, Rpl30-ps9, Rps6ka1, Rps6ka4, Rsph1, Rspo1,
Rtn4rl1, Rxfp1, Sack1c, Scara3, Sema4b, Sertad4, Sf3a1, Sfrp1, Sfrp4, Sh3bp1, Sipa1, Slc12a4, Slc16a9, Mup1, Slc5a3, Smim24, Sned1, Sox9, Spta1, Src, Srsf7, St3gal1, Stmnd1, Stra6, Tbxa2r,
Tcf24, Tcf7, Tle6, Tmem119, Tmem121, TMEM28, Tnfsf12, Tpbg, Trabd2b, Trim37, Trim47, Trim62, Tspan4, Vangl2, Vasp, Vgll4, Vwa1, Vwf, Wnt4, Wnt6, Zbtb7c, Zfp296, Zfp385a, Zfp703, Zfta

Study: GSE108718
